Gene list: Targeting Jnk Expands Hematopoietic GSE114524 2
Species: Homo sapiens
Database: Enrichr library RNAseq Automatic GEO Signatures Human
Study: GSE114524
Set type: genes differentially expressed between conditions of a GEO RNA-seq study

Up-regulated or higher (250):
DDX11 MT-CYB CFH POLQ MT-ATP6 ZNF331 ANAPC1 AL365181.1 ADAM22 PNN FAM156B CCL22 AGAP9 MTRNR2L6 CETN4P IFT56 COLQ NOLC1 RAD54L IGSF9 RP11-22B23.1 SMG1P4 SRGAP2D MT-ATP8 PAXBP1
SLTM RAB11FIP1P1 NKTR SGSH NOL8 RBM14 AC011330.5 RP11-466H18.1 CTD-2311M21.2 CFAP44 ZHX2 CAD MT-ND2 GABRE FBXO41 BZW1P2 SMG1P1 PSME4 CYP1A2 SLC60A1 ARSB PUS7 RAI14 RP11-632K20.7 HIP1
CTD-2207O23.3 TSPAN7 USP36 FABP5P7 NEIL1 SLCO4A1 AGAP5 ZNF334 SLC35F6 TFEC GOLGA2P5 AGAP6 KBTBD11 GTF2IP20 CATSPER2 ATP8B4 RP11-124L9.2 GEMIN8P4 SUPT20H ACCS TRIM17 PABPC1L MCF2L2 TARBP1 RBM6
HYOU1 EZH1 TSR1 DPAGT1 MYO19 HCCS CTD-2550O8.5 AP000769.1 GOLGA8B SLC37A3 RP11-435I10.4 RP11-603B24.2 TSPYL5 ATP5MF-PTCD1 EML4 DIP2C KAT2A SLC36A1 ETV7 CFTR WWC2 CH17-64J14.4 CROCCP3 RCBTB1 FSD2
ZNF621 CLDND2 GTF2H2C AFDN NUP205 DDX21 HLTF CNIH3 SLC5A6 ARG2 CNTNAP1 FAM157A JMJD7-PLA2G4B RASEF SLC2A4 HDC DRAXIN ZNF26 EPB41L2 TMEM237 ABCE1 BMS1 ARHGAP44 DIS3L MT-ND6
MT-CO1 NAIP SUGP2 ATAD3B PPP4R1 ACSM2B NSUN5P1 UCHL5 CYSTM1 RSKR NBPF9 ICMT MST1 ANKRD36 UTP4 PLCG1 MT-ND4 TBC1D9 POLR1A TOPBP1 NT5DC2 CEP43 ZBTB24 SPG7 TANC1
SREK1 TCOF1 MT-ND5 ADAT2 GOLGA8A ACAD11 ZNF587B PALM2AKAP2 CCND1 GIGYF1 AC069368.3 NUP155 MAPKBP1 AHSA2P GLYCTK DDIAS NUP188 SPTA1 SIPA1L1 PLGLB1 AL513122.1 ZNF90 GOLGA3 RP11-330H6.5 HNRNPH1
FSTL3 ENTR1 DCAF1 MYSM1 ATAD5 TTLL4 LENG8 MT-ND1 MTATP6P1 DOCK5 ZNF557 MBOAT1 ARHGEF10 FRS2 UBE2G2 RGPD2 ZBTB35 ZNF789 MDM4 RSAD2 IQCB1 EXOSC10 POLR1B FAM47E-STBD1 HPSE2
HSBP1L1 TRIB2 ZBTB26 JRK SETD7 TIGD1 WASH5P AC090094.1 SNURF PTPRVP FLNC RMDN2 RP11-384K6.6 ZNF439 ATAT1 AF011889.5 MZF1 AGFG1 NEFH AUTS2 PLXNB1 MDN1 ASB7 ZCCHC18 AC006538.4
MCTS2 TRIM60P18 CTPS1 MT-ND4L ARHGEF11 TERT RPP14 WDR43 PDIA4 POLM PILRB MAK16 PLAGL1 RP11-449H3.3 GEMIN5 BEND6 GAPDHS EIF2AK4 MTRNR2L12 HELLS MSTO2P GPATCH4 ZNF589 NOL6 SLC16A4

Down-regulated or lower (250):
A1BG, ABHD17A, ABTB1, AC009133.22, AC009950.1, AC010970.2, ACER2, ADM2, AKR7A2, AL589743.1, ALDH1L2, ALDOC, ALKBH4, APLP1, ARRDC3, ASNS, B3GALT4, B4GALNT4, BACC1, BBC3, BDNF, BORCS6, BUB1B-PAK6, C11orf68, C16orf96,
C18orf32, C8orf58, CACNA1I, CARD19, CARS1, CATSPER1, CBS, CCDC107, CCDC71L, CCNF, CCR4, CD68, CD9, CDHR5, CDKN1C, CDKN2A, CDKN2C, CDKN2D, CERCAM, CERS4, CES1, CHLSN, CHST12, CHST2, CKLF-CMTM1,
CKM, CLDN5, CMTM5, COMTD1, CPLX1, CREB3, CREB3L1, CTC-435M10.3, CYB5R3, DBN1, DDIT4, DEFA1, DGCR6, DLK1, DNAJB1, DNASE2, DOK2, EGFL6, EGLN3, EIF4EBP1, EPOR, FAM110A, FAM177A1, FDXR, FGF11,
FGF12, FHL1, FKBP10, FKBP8, FN3K, GADD45A, GADD45G, GARS1, GAS2L1, GNAZ, GP1BB, GP9, GPT2, GPX1, GRK4, GRK5, GSN, GYPC, H2AC19, H2AX, H3C4, HBE1, HERC3, HLA-A, HLA-C,
HLA-E, HLA-F, HPCAL1, HPS6, HSD17B14, IFI6, IKBKG, INAFM1, IRF7, IRX3, JUNB, JUND, JUP, LEMD2, LGALSL, LMTK3, LRP10, LRRC24, LTC4S, LY6G6D, LY6G6F, MAGED2, MAP1S, MAX, MCRIP1,
METTL21A, MEX3D, MIEF2, MPZL3, MSC, MVB12A, MXD3, MYL9, NDST3, NFATC4, NR2F6, NRGN, OPRL1, ORMDL3, PAK4, PCK2, PCSK1N, PF4, PF4V1, PHETA1, PHGDH, PIM3, PIP4P1, PKMYT1, PLEKHA4,
PLPP7, PMS2P4, PNCK, POLD4, POLR2J2, POLR3GL, PPBP, PPP1R3F, PPP2R5B, PRDX5, PRG3, PROSER2, PRR7, PSAT1, PSRC1, PTMS, PVRIG2P, PWWP2B, PYCR1, RAB11B, RADIL, RASIP1, RBM38, RGS3, RHOB,
RHOC, ROGDI, RP11-529K1.3, RP5-1022E24.6, RRAS, RTL8C, RTN1, RTN2, SAC3D1, SAMD14, SCN4A, SEMA6B, SEPTIN5, SERPINH1, SERTAD1, SERTAD3, SHMT2, SLC10A3, SLC1A5, SLC22A17, SLC2A4RG, SLC35D2, SLC39A3, SLC3A2, SLC67A1,
SLC6A9, SLC7A11, SLX1B, SMIM1, SMIM11B, SMIM3, SMIM5, SMOX, SNRNP35, SPINT2, SPMIP11, SRXN1, ST20, SULT1A3, TBC1D10B, TERF2IP, TESK1, TFEB, TGFB1, TLNRD1, TM6SF1, TMEM40, TMEM91, TMT1A, TOLLIP,
TOR4A, TPST2, TRAPPC12, TREML1, TSC22D4, TSLIG3C, TSPAN15, TSPAN9, TUBA1C, TUBA4A, TWF2, UBASH3A, UPK1A, VWF, WBP1, WBP2, XIRP1, YPEL3, ZBTB7B, ZER1, ZNF428, ZNF444, ZNF467, ZNF579, ZNF625-ZNF20
